# CPC012 VCAP 6H-BRD-K32485462-10.0

Organism: Homo sapiens
Source: Enrichr library LINCS L1000 Chem Pert
Set type: genes differentially expressed after treatment with a drug or compound
Resource: https://clue.io/

Up-regulated or higher (18):
- HDLBP (high density lipoprotein binding protein)
- ABL1 (ABL proto-oncogene 1, non-receptor tyrosine kinase)
- DNAJC4 (DnaJ heat shock protein family (Hsp40) member C4)
- CLTA (clathrin light chain A)
- ETHE1 (ETHE1 persulfide dioxygenase)
- NAXD (NAD(P)HX dehydratase)
- CHRDL1 (chordin like 1)
- CDK2 (cyclin dependent kinase 2)
- GNB5 (G protein subunit beta 5)
- STK10 (serine/threonine kinase 10)
- BCAT1 (branched chain amino acid transaminase 1)
- CIB2 (calcium and integrin binding family member 2)
- CIZ1 (CDKN1A interacting zinc finger protein 1)
- NOTCH1 (notch receptor 1)
- CA12 (carbonic anhydrase 12)
- ARHGAP28 (Rho GTPase activating protein 28)
- HRH3 (histamine receptor H3)
- ETS2 (ETS proto-oncogene 2, transcription factor)

Down-regulated or lower (23):
RGS9, NR0B1, SPICE1, GUF1, ATXN10, IL12A, BMAL1, KIAA0894, ITGB1BP1, TACC2, PDE4DIP, NFIB, TAOK2, SEC63, PPIA, NR0B2, KCNJ12, ABCA5, PPFIBP2, YIPF1, CYLD, TRPM3, NRP1
